# AA-09-HG96_0.01uM

Organism: Homo sapiens
Source: Harmonizome dataset NIBR DRUG-seq U2OS MoA Box Gene Expression Profiles
Set type: drug perturbation
Association: gene-drug perturbation associations by differential expression of gene following drug perturbation
Measurement: gene expression by RNA-seq

Dose=0.01uM, Pentoxifylline, Chitinase Inhibitors;TNF-alpha Production Inhibitors;Phosphodiesterase Inhibitors targeting PDE4A, PDE4B, TNF, PDE5A, CHIA (Novartis, 4740)

Increased expression (11):
POLR2L, RPLP2, ROMO1, RPLP1, FAU, NME1, COX6B1, POLR2F, UQCR10, TMEM258, RPS15

Decreased expression (3):
ZNF740 MAGED1 SF3B6

Link: https://pubchem.ncbi.nlm.nih.gov/compound/4740
